Set: BRD-A23689620_Avermectin B1a_MCF7_6.0_h_10.0_um
Species: Homo sapiens
Database: Harmonizome dataset LINCS L1000 CMAP Signatures of Differentially Expressed Genes for Small Molecules
Set type: small molecule perturbation
Association: gene-small molecule associations by differential expression of gene following small molecule perturbation
Measurement: gene expression by L1000 assay

Increased expression (53):
1060P11.3, ANXA1, ASNS, ATF3, CCND2, CFD, COLEC12, CWC25, DDIT4, EFHD1, EPB41L2, FCGBP, FN1, H1-2, H2AC6, H2BC5, HMOX1, ID4, IGFBP5, LASP1, LCN2, LMO4, MAPKAPK5, MARS1, NEAT1,
NFIL3, NFKBIB, NID2, NUPR1, OLFM4, PCGF2, PCK2, PDGFRA, PDZRN3, PEG10, PROM1, PROS1, PSMB3, PTX3, RPS4Y1, RSL24D1, S100A1, S100P, SDC2, SERPINA3, SGCE, SNAI2, STAR, TMEM100, TPD52,
UBQLN2, UFM1, VEGFA

Decreased expression (31):
AKR1C1, AKR1C2, ATP6V0E2, BCL6, BST2, CA12, CA2, CYB561, CYFIP2, DEFB1, DLD, ENPP2, GAL, GATA3, HSPA1A, KRT14, KRT5, LGALS3BP, MALT1, P4HTM, PDGFA, PPIG, PRDX2, PXDN, SFN,
SNCA, SPRR1A, TFPI2, TNIP1, TRIP6, XIST
